Gene set: CPC010 MCF7 24H-trichostatin a-10.0
Species: Homo sapiens
Database: Enrichr library LINCS L1000 Chem Pert
Set type: genes differentially expressed after treatment with a drug or compound
Resource: https://clue.io/

Up-regulated or higher (227):
ABCA5, ABCB6, ABCC3, ABCC6, ABCD1, ABCF3, ACAT2, ADAM17, ADAM22, ADAM23, ADCYAP1, AGPAT4, AKR1C2, AKR1C3, AKT1, ALAS1, ALDH3A2, AMDHD2, ANGEL2, ANGPTL2, ANKMY1, ANKRA2, ANKRD26, ANP32A, AOX1,
APBA1, APBB2, APIP, APLP1, APOE, AQP1, ARHGAP19, ARHGAP22, ARHGAP28, ARHGEF18, ARID1A, ARIH1, ARL4C, ASRGL1, ATP6V0A2, ATRX, AURKA, B3GALT4, BAIAP3, BAP1, BAX, BBX, BCL7C, BEST2, BHMT2,
BMP10, BTD, BTG4, C1QA, C1QB, C2CD2L, C6orf62, CA12, CACNA1D, CACNA1F, CALU, CAPG, CASQ2, CBFA2T2, CCDC144A, CCNA1, CCNA2, CCND2, CD44, CD58, CDK13, CDKN2D, CDS2, CEP68, CEP85,
CFH, CHERP, CHIT1, CLASP2, CLCN7, CLP1, CLPX, CLU, CMPK1, CNPPD1, COL18A1, COL1A1, COPS7B, COPS8, COPZ1, CPNE3, CPNE6, CREBL2, CREG1, CRH, CRISP1, CRYGA, CRYGB, CRYGC, CS,
CTBP1, CTNNA1, CTSS, CXCL10, CXCL11, CYP2A7, DCTD, DDX52, DHRS12, DKK3, DLGAP1, DMTN, DNMT3L, DPM2, DPT, DPY19L2P2, DSG2, DST, DTL, DYRK2, EDEM3, EFNB1, EI24, EIF4ENIF1, ELP4,
EN2, ENDOU, ENSA, EP400, EPHA3, ETV2, FAM168B, FAM174C, FAS, FBL, FBXL14, FBXO24, FCGR2C, FOXG1, FRS2, FSHB, FZR1, GADD45A, GALR2, GK, GNA11, GNAI3, GNG12, GP9, GRK6,
GRM1, GSC2, GTF2E2, GTF2H3, GUCY1B2, H2AX, HAB1, HCG4B, HFE, HLA-F-AS1, HMGXB4, HSPA13, HSPH1, IFT122, IGF2R, IGHM, IL17RC, ITCH, KAT8, KATNA1, KCNF1, KRAS, LHCGR, LIG3, LIMCH1,
LOC145678, LST1, MAP2K2, MAP3K4, MEIS3P1, MELK, MFF, MIA2, MPC2, MPIG6B, MRPL12, NABP2, NAXD, NBR1, NCR3, NFKB2, NOP14-AS1, NOTCH1, NPAS2, NSG2, NUP62, PACSIN3, PKP3, PLS1, PNP,
PPP1R3D, PPP6R1, PRPF18, PTK2B, PTPRF, RAB3GAP2, RASA1, RC3H2, RIPOR1, RMC1, SLC17A7, SLC27A3, SMC1A, SNX6, SPP1, TCP10L3, TDRD3, TEDC2, TIMP2, VCAM1, VWA7, WWC2, ZNF586, ZNF813, ZNF816,
ZNF862, ZNF91

Down-regulated or lower (236):
PCM1, GGCX, CCDC93, CXCL2, CDV3, AKAP13, KLF15, ZMYM2, CHD3, ASMT, CD3G, CCNT2, IFNA2, TRAPPC6A, CENPE, EIF4G1, HOXD10, SMNDC1, METTL4, CCNH, TASOR2, MSH6, PPP1CA, ACTR5, ADD3,
AASDHPPT, CBX3, BAHD1, DNAJC6, SUPV3L1, ADAM5, HEATR1, TOP2A, CRYZ, ADCY1, CPS1-IT1, GUCY1A2, ATP2C1, ADSL, FBRS, BMP7, CLOCK, PLK1, MOG, CXCR1, B3GNT1, IGHM, CALY, GCNT1, CFLAR,
NR2E3, COL4A3, DUSP4, CMKLR1, CLTB, CD4, PHGDH, CGA, ELK4, CCHCR1, CALML3, COPB2, EBP, KLK8, BMP5, HLA-DRA, GRM4, CNTN2, ARHGEF12, ZC2HC1C, CSTF2T, H2AC16, ATP6V1D, CTSD, HNRNPDL,
EPO, MAPK13, DDX43, VPS72, GPR37L1, COA1, P2RY13, ALG8, DNAH17, FBXO11, HR44, ABHD17A, CTSE, PRDX6, GPR137, HADH, POP4, CLCA1, C2CD2, GABRR2, SHB, ADGRE3, ARHGAP35, BLK, FUBP1,
TLN2, EFCAB14, CTNND1, FRMPD1, DEGS1, ACTR2, ARL6IP4, WBP1L, ARAP2, CLIC3, EVI5, GPR65, GAL, DNAJC4, AMD1, HMG20B, TAF6, MACF1, NALF2, CD80, NPRL3, KNG1, AKR1C1, PRNP, ARHGAP25,
COBLL1, CCL5, NOC2L, DHTKD1, NRIP3, GPR161, FAM13A, ATP9A, B3GALT1, CAD, CD44, CRYBB1, DNAJA2, FGFR2, SLF2, RFC2, ALDH9A1, ALDOA, CTRL, AARSD1, USP14, BCR, HOOK1, FRZB, CEP57,
UBE2L6, CAPZB, PRR15L, DBP, ATP8B4, DUS1L, WIPF2, ACTN4, CLINT1, STAT5B, OXA1L, NPAS2, CABIN1, DIMT1, CYP1A1, RAC2, CHRNA5, MNAT1, GFI1B, GNPAT, BMP4, CACNG2, HCG4, HUWE1, SOS2,
LINC01565, DENND1C, AFF1, UBE3C, BAZ2A, ARID4B, CYLD, POLD4, TMPRSS3, ITGA7, CNOT7, ASB1, BLCAP, CDC42EP2, RPA3, TSPAN3, IL1A, TCERG1, FKBP1A, FBLN2, RFX5, FERMT2, CLEC4M, EVI2B, CYFIP2,
KBTBD2, ATP2A3, CES3, POLG2, RPAP1, PLSCR1, MYL9, LRCH1, DSCC1, ALDOC, DAXX, ASB8, SYNE2, CLEC1B, HLA-DMA, GRIN1, CDC14A, AGK, DSP, VAV3, HFE, CCL18, TMCO1, DCAF7, GLOD4,
GAPDH, RAB3GAP1, ATXN7L1, ADGRB1, JPT2, NVL, KCND3, BICD2, UTP25, CASP10, IFNA10
